Set: BRD-K36055864_-666_MCF7_6.0_h_10.0_um
Species: Homo sapiens
Database: Harmonizome dataset LINCS L1000 CMAP Signatures of Differentially Expressed Genes for Small Molecules
Set type: small molecule perturbation
Association: gene-small molecule associations by differential expression of gene following small molecule perturbation
Measurement: gene expression by L1000 assay

Increased expression (120):
CYP1A1, H2AC6, IGKC, DDX3Y, MYH10, SCYL3, TRIT1, FCN1, PER2, CA1, CDKN2AIP, KLK11, TXNL4B, CD9, CADM1, H2BC6, NFKBIE, RPS4Y1, DLX2, SOX4, NFKBIA, SAT1, ZNF451, ID4, GUCY1B1,
TIPARP, IER3, TERF2IP, H2BC8, SYNGR3, SNAPC1, DNAJC12, SFTPB, ICAM1, CD1A, H2AC17, PDGFRL, DUSP6, EFNA1, RRP12, CXCL8, IGL, SLC2A6, H2BC5, SFTPA2, H2BC9, TNFAIP3, SLC16A6, HLF, DDX42,
KMO, TXNIP, TFAP2B, SFTPD, CCL20, KLF10, IL1RN, S100A9, SQOR, S100A8, H3-3B, RHOB, S100A12, LTF, SDC4, NDN, LGALS8, SFTPC, 1060P11.3, REEP1, SLC1A1, CXCL5, TSC22D3, H1-2, CLDN18,
ENC1, TNFRSF12A, H4C3, RELB, SIGLEC15, H4C8, NKX2-1, H2BC12, ATP1B1, CYP1B1, PYGB, FNDC3B, C2CD2L, G0S2, CHRDL1, H2BC4, MMP9, MYC, DUSP1, SERPINA1, STK38L, CCP110, VCAN, ATF3, MT1X,
SRC, NINJ1, ISG15, H2BC7, H2BC21, JMJD6, PIK3R3, H2BC12L, ICAM2, MAOA, CXCL13, PSPC1, CHERP, CLU, HES1, TUFT1, PPM1D, RAE1, SELL, JUN

Decreased expression (110):
- DPYD (dihydropyrimidine dehydrogenase)
- WSB2 (WD repeat and SOCS box containing 2)
- ZIC1 (Zic family zinc finger 1)
- LBH (LBH regulator of Wnt signaling pathway)
- PIR (pirin)
- SCGB2A1 (secretoglobin family 2A member 1)
- AP2M1 (adaptor related protein complex 2 subunit mu 1)
- ENDOD1 (endonuclease domain containing 1)
- ZDHHC6 (zDHHC palmitoyltransferase 6)
- NDRG2 (NDRG family member 2)
- MME (membrane metalloendopeptidase)
- MS4A6A (membrane spanning 4-domains A6A)
- SRGN (serglycin)
- ABHD2 (abhydrolase domain containing 2, acylglycerol lipase)
- PLA2G2A (phospholipase A2 group IIA)
- HSD17B2 (hydroxysteroid 17-beta dehydrogenase 2)
- ATF5 (activating transcription factor 5)
- CXCL12 (C-X-C motif chemokine ligand 12)
- CDC42EP3 (CDC42 effector protein 3)
- MBTPS1 (membrane bound transcription factor peptidase, site 1)
- PPP1R3C (protein phosphatase 1 regulatory subunit 3C)
- HSPA8 (heat shock protein family A (Hsp70) member 8)
- GYPC (glycophorin C (Gerbich blood group))
- CSK (C-terminal Src kinase)
- PAM (peptidylglycine alpha-amidating monooxygenase)
- NETO2 (neuropilin and tolloid like 2)
- MAST2 (microtubule associated serine/threonine kinase 2)
- GOLM1 (golgi membrane protein 1)
- HSPA1A (heat shock protein family A (Hsp70) member 1A)
- SLPI (secretory leukocyte peptidase inhibitor)
- FSTL1 (follistatin like 1)
- CHAC1 (ChaC glutathione specific gamma-glutamylcyclotransferase 1)
- ECM1 (extracellular matrix protein 1)
- PRKX (protein kinase cAMP-dependent X-linked catalytic subunit)
- SERPINB5 (serpin family B member 5)
- TMEM47 (transmembrane protein 47)
- RAB31 (RAB31, member RAS oncogene family)
- PPP3CA (protein phosphatase 3 catalytic subunit alpha)
- SLC7A11 (solute carrier family 7 member 11)
- EVL (Enah/Vasp-like)
- CANT1 (calcium activated nucleotidase 1)
- PRKD3 (protein kinase D3)
- MELK (maternal embryonic leucine zipper kinase)
- CBS (cystathionine beta-synthase)
- ACTA2 (actin alpha 2, smooth muscle)
- IDO1 (indoleamine 2,3-dioxygenase 1)
- NT5DC2 (5'-nucleotidase domain containing 2)
- WWP1 (WW domain containing E3 ubiquitin protein ligase 1)
- SLC37A4 (solute carrier family 37 member 4)
- RECK (reversion inducing cysteine rich protein with kazal motifs)
- TDO2 (tryptophan 2,3-dioxygenase)
- CRP (C-reactive protein)
- ALB (albumin)
- SLC33A1 (solute carrier family 33 member 1)
- SNN (stannin)
- DEFB1 (defensin beta 1)
- TRAK2 (trafficking kinesin protein 2)
- AGTR1 (angiotensin II receptor type 1)
- HERPUD1 (homocysteine inducible ER protein with ubiquitin like domain 1)
- DNAJB1 (DnaJ heat shock protein family (Hsp40) member B1)
- RPL38 (ribosomal protein L38)
- SERINC5 (serine incorporator 5)
- FAM20B (FAM20B glycosaminoglycan xylosylkinase)
- SEL1L3 (SEL1L family member 3)
- KHDRBS3 (KH RNA binding domain containing, signal transduction associated 3)
- CDK19 (cyclin dependent kinase 19)
- FBXO9 (F-box protein 9)
- TNFRSF11B (TNF receptor superfamily member 11b)
- SCD (stearoyl-CoA desaturase)
- DPYSL2 (dihydropyrimidinase like 2)
- EVI2B (ecotropic viral integration site 2B)
- YWHAB (tyrosine 3-monooxygenase/tryptophan 5-monooxygenase activation protein beta)
- EIF5 (eukaryotic translation initiation factor 5)
- CRABP2 (cellular retinoic acid binding protein 2)
- TFDP1 (transcription factor Dp-1)
- STARD7 (StAR related lipid transfer domain containing 7)
- PKM (pyruvate kinase M1/2)
- INSIG1 (insulin induced gene 1)
- TBC1D16 (TBC1 domain family member 16)
- COCH (cochlin)
- PDGFD (platelet derived growth factor D)
- ANPEP (alanyl aminopeptidase, membrane)
- LGR4 (leucine rich repeat containing G protein-coupled receptor 4)
- STK17A (serine/threonine kinase 17a)
- MAN1A1 (mannosidase alpha class 1A member 1)
- KHDC4 (KH domain containing 4, pre-mRNA splicing factor)
- RCAN1 (regulator of calcineurin 1)
- KCTD12 (potassium channel tetramerization domain containing 12)
- TPBG (trophoblast glycoprotein)
- TATDN2 (TatD DNase domain containing 2)
- C9 (complement C9)
- TARP (TCR gamma alternate reading frame protein)
- DNAJA1 (DnaJ heat shock protein family (Hsp40) member A1)
- MICB (MHC class I polypeptide-related sequence B)
- AXL (AXL receptor tyrosine kinase)
- C6orf62 (chromosome 6 open reading frame 62)
- TUBB (tubulin beta class I)
- ELP1 (elongator acetyltransferase complex subunit 1)
- RPS11 (ribosomal protein S11)
- RPS6KA2 (ribosomal protein S6 kinase A2)
- STS (steroid sulfatase)
- GSTA1 (glutathione S-transferase alpha 1)
- NCK2 (NCK adaptor protein 2)
- HSPA6 (heat shock protein family A (Hsp70) member 6)
- CCNG1 (cyclin G1)
- FAP (fibroblast activation protein alpha)
- GPM6A (glycoprotein M6A)
- ALAS1 (5'-aminolevulinate synthase 1)
- FAM3C (FAM3 metabolism regulating signaling molecule C)
- OLFML3 (olfactomedin like 3)
